# clofilium tosylate-4492

Organism: Homo sapiens
Source: Harmonizome dataset CMAP Signatures of Differentially Expressed Genes for Small Molecules
Set type: small molecule perturbation
Association: gene-small molecule associations by differential expression of gene following small molecule perturbation
Measurement: gene expression by microarray

Increased expression (99):
N4BP2L2-IT2, PDPR, NF1, ERAP1, MAP2K5, ANP32A-IT1, MPZ, STOML1, PTPRU, EMC3, NGLY1, TGFBR1, SFI1, UTP18, MYO1B, ATF7IP, CLTCL1, EXOG, SENP5, CEACAM4, OLFML2B, OGA, ARHGAP26, CCDC170, PMS2P3,
ACAP1, ABHD18, LAMC3, QPCTL, WHRN, KDM7A, SUZ12P1, EREG, ZFYVE9, SLC3A1, ESR1, PDE4A, NEURL1, MBNL2, COL9A3, APAF1, MFAP3, RANBP1, WSB1, GNL3L, RND1, TGFB2, PTGS2, NCOR2, ATP6V0A2,
HPX, GLB1L, PTBP3, CXCL3, LRRC37A3, MMP17, ARVCF, CSF1, NRF1, TLR2, MINDY2, CUZD1, ANKH, LINC00472, KIAA0319L, STRN3, TTC38, LRP2, NAB1, KCNJ2, ELK4, ARL3, PRDM1, NCAPH2, TFAP2C,
ZNF41, LAPTM5, ZSCAN2, NR6A1, TRIO, SDHB, QKI, THRB, FRS3, ZNF652, AMIGO2, PTPRR, RAB3D, DPY19L1, PSMB2, SLC4A7, BCAS1, CMKLR2, TRO, DDIT4, CHAC1, SLC1A1, B9D1, MICAL2

Decreased expression (98):
- ABCA7 (ATP binding cassette subfamily A member 7)
- ADGRB2 (adhesion G protein-coupled receptor B2)
- ANKRD1 (ankyrin repeat domain 1)
- ANKRD2 (ankyrin repeat domain 2)
- APBB1 (amyloid beta precursor protein binding family B member 1)
- APBB3 (amyloid beta precursor protein binding family B member 3)
- ARMC6 (armadillo repeat containing 6)
- ARMCX4 (armadillo repeat containing X-linked 4)
- ATG10 (autophagy related 10)
- ATP6V1G2 (ATPase H+ transporting V1 subunit G2)
- ATPAF2 (ATP synthase mitochondrial F1 complex assembly factor 2)
- B3GNT4 (UDP-GlcNAc:betaGal beta-1,3-N-acetylglucosaminyltransferase 4)
- BFSP1 (beaded filament structural protein 1)
- BTBD18 (BTB domain containing 18)
- CACNA2D2 (calcium voltage-gated channel auxiliary subunit alpha2delta 2)
- CBX8 (chromobox 8)
- CCNE1 (cyclin E1)
- CCRL2 (C-C motif chemokine receptor like 2)
- CDHR2 (cadherin related family member 2)
- CHRNB1 (cholinergic receptor nicotinic beta 1 subunit)
- CLBA1 (clathrin binding box of aftiphilin containing 1)
- CLN6 (CLN6 transmembrane ER protein)
- DDN (dendrin)
- DGCR11 (DiGeorge syndrome critical region gene 11)
- DNAJA4 (DnaJ heat shock protein family (Hsp40) member A4)
- E4F1 (E4F transcription factor 1)
- EGLN3 (egl-9 family hypoxia inducible factor 3)
- ELMO3 (engulfment and cell motility 3)
- EXOSC1 (exosome component 1)
- FGF23 (fibroblast growth factor 23)
- FKBP5 (FKBP prolyl isomerase 5)
- FUT1 (fucosyltransferase 1 (H blood group))
- GABRA2 (gamma-aminobutyric acid type A receptor subunit alpha2)
- GNG7 (G protein subunit gamma 7)
- GNL1 (G protein nucleolar 1)
- GPR27 (G protein-coupled receptor 27)
- GTF3C5 (general transcription factor IIIC subunit 5)
- GUCY1B2 (guanylate cyclase 1 soluble subunit beta 2 (pseudogene))
- H3C1 (H3 clustered histone 1)
- H3C3 (H3 clustered histone 3)
- HIVEP3 (HIVEP zinc finger 3)
- HLA-DMB (major histocompatibility complex, class II, DM beta)
- HOXA7 (homeobox A7)
- HPN (hepsin)
- HYAL3 (hyaluronidase 3)
- IFNA14 (interferon alpha 14)
- IQSEC2 (IQ motif and Sec7 domain ArfGEF 2)
- ISYNA1 (inositol-3-phosphate synthase 1)
- KDM5C (lysine demethylase 5C)
- KIT (KIT proto-oncogene, receptor tyrosine kinase)
- KLRG1 (killer cell lectin like receptor G1)
- LOC100287590
- LRFN3 (leucine rich repeat and fibronectin type III domain containing 3)
- LRP4 (LDL receptor related protein 4)
- LTC4S (leukotriene C4 synthase)
- LY6G5C (lymphocyte antigen 6 family member G5C)
- MAGEA5P (MAGE family member A5, pseudogene)
- MDFI (MyoD family inhibitor)
- MEGF8 (multiple EGF like domains 8)
- MFAP2 (microfibril associated protein 2)
- MXRA8 (matrix remodeling associated 8)
- NBEAL2 (neurobeachin like 2)
- NME5 (NME/NM23 family member 5)
- NNAT (neuronatin)
- NPIPB15 (nuclear pore complex interacting protein family member B15)
- NTSR1 (neurotensin receptor 1)
- OSR2 (odd-skipped related transciption factor 2)
- PARD6A (par-6 family cell polarity regulator alpha)
- PCDHA9 (protocadherin alpha 9)
- PID1 (phosphotyrosine interaction domain containing 1)
- PLEKHS1 (pleckstrin homology domain containing S1)
- PLXNB3 (plexin B3)
- PODXL2 (podocalyxin like 2)
- POLL (DNA polymerase lambda)
- PPP1R17 (protein phosphatase 1 regulatory subunit 17)
- PRB3 (proline rich protein BstNI subfamily 3)
- PSMB9 (proteasome 20S subunit beta 9)
- RHBDF2 (rhomboid 5 homolog 2)
- RIBC2 (RIB43A domain with coiled-coils 2)
- RSPH14 (radial spoke head 14 homolog)
- SAA4 (serum amyloid A4, constitutive)
- SLC22A14 (solute carrier family 22 member 14)
- SPEG (striated muscle enriched protein kinase)
- STAC (SH3 and cysteine rich domain)
- STMN4 (stathmin 4)
- SYNPO (synaptopodin)
- TCTN2 (tectonic family member 2)
- TENT5C (terminal nucleotidyltransferase 5C)
- TESPA1 (thymocyte expressed, positive selection associated 1)
- TNFSF12 (TNF superfamily member 12)
- TUBA4B (tubulin alpha 4b)
- UNC119 (unc-119 lipid binding chaperone)
- WT1-AS (WT1 antisense RNA)
- XRCC3 (X-ray repair cross complementing 3)
- ZC3H12A (zinc finger CCCH-type containing 12A)
- ZFHX3 (zinc finger homeobox 3)
- ZNF214 (zinc finger protein 214)
- ZNF574 (zinc finger protein 574)
